BRD-K36772364_8-{[2-oxo-2-(1-pyrrolidinyl)ethyl]thio}quinoline_HCC515_6.0_h_10.0_um
Homo sapiens, Harmonizome dataset LINCS L1000 CMAP Signatures of Differentially Expressed Genes for Small Molecules

Set type: small molecule perturbation
Association: gene-small molecule associations by differential expression of gene following small molecule perturbation
Measurement: gene expression by L1000 assay

Increased expression (39):
CASP2, 1060P11.3, HSPH1, APOD, ADGRG2, CD163, DKK1, ALDH1A1, SELENOP, CDC20, NPL, GLUL, IFI27, OSBPL10, SERPING1, PLAU, NR2F2, TMEM176B, MARCKS, HBB, NRN1, BAG3, PAX5, IGFBP4, CCL18,
HSPA6, HMOX1, SFTPC, BEX3, ETV5, CXCL12, DNAJB1, CLIC5, ODC1, CCN2, CAST, PCOLCE2, IGFBP2, HSPA1A

Decreased expression (20):
- APMAP (adipocyte plasma membrane associated protein)
- CD24 (CD24 molecule)
- GLIPR1 (GLI pathogenesis related 1)
- GUCY1A1 (guanylate cyclase 1 soluble subunit alpha 1)
- HMG20B (high mobility group 20B)
- HOPX (HOP homeobox)
- IRF8 (interferon regulatory factor 8)
- KIF5C (kinesin family member 5C)
- KLK8 (kallikrein related peptidase 8)
- LCN2 (lipocalin 2)
- PBX3 (PBX homeobox 3)
- PLCB3 (phospholipase C beta 3)
- PTGER4 (prostaglandin E receptor 4)
- PTPRC (protein tyrosine phosphatase receptor type C)
- RALGDS (ral guanine nucleotide dissociation stimulator)
- RGS1 (regulator of G protein signaling 1)
- SOX4 (SRY-box transcription factor 4)
- SST (somatostatin)
- TSPAN12 (tetraspanin 12)
- XIST (X inactive specific transcript)
